# AMIGO1

Organism: Homo sapiens
Source: CM4AI KOLF21J CRISPRi Gene Perturbation Atlas, Harmonizome

Up-regulated genes (225):
PAX5, SLX1A, ROPN1B, ADAMTS10, PRRT4, ERICH3, YIPF4, QRSL1, CLK3, FOXD1, TG, OR7D2, NEURL3, SCIN, ENTHD1, GARIN6, PRDM5, LRRC63, CSMD3, NEDD8, MLIP, HES1, PCDHGA12, RBP4, PDE6C,
RDH11, GDE1, SORBS3, ZMYND15, DDX4, SMIM29, TBC1D3L, CABS1, CCNB3, PRSS55, BRDT, MRLN, PRR20G, ZNF205, TAAR1, C1QTNF9, ABCD2, HAUS6, OR9H1, ANKRD22, ALOXE3, NLRP10, DAO, TPBGL, CD164L2,
TMIGD1, ACER1, LMOD2, PTPN7, CCR3, FFAR2, LETM1, PAGE2B, C1QA, MLN, HPX, PTGS2, C10orf90, CX3CL1, BRF2, IRX1, PEAR1, TAS2R10, SDR16C5, JARID2, BPIFC, SERPINB5, SLC23A3, EIF2AK4, SHISA3,
MMP12, HTR6, TBX1, KCNJ4, MACC1, C2orf78, CDS2, CD177, CABP4, KCNA5, ZNF718, RXFP2, GPR50, CNIH3, CRX, IL10RA, ETV3L, SPINK6, CSNK2A2IP, SOX14, MORN5, KLHL33, CYP2E1, MYF5, TBC1D26,
DIRAS2, NTN5, CAPS, CCDC154, CACNA1C, IGFL2, FAM131C, BRIP1, GBP4, HMMR, LAD1, SDS, SMG6, ODF4, SERTM1, PBOV1, LMAN2, HDAC4, LIPK, PODNL1, HTR1E, CLDN34, GPAT2, RBM24, SLC13A2,
CIB4, SPINK4, IFT70B, UBXN10, BTN3A2, KMT5B, TACSTD2, GBX1, CEP131, CD226, DDX43, TNFRSF18, SPTLC2, TNIP3, LOXL4, ASTL, MAGEB17, XCL1, KIF15, SUN3, TBC1D21, ECM1, CLCA1, IQCJ, SLC10A5,
HS3ST6, DNAAF6, SERPINH1, CCDC89, TMEM132C, SLC26A1, HDAC5, SLX9, ZMYND12, SLC15A4, PXT1, MACO1, GAL3ST2, TREX2, LRRC3, UPK1B, CNGA4, NR2F2, HTR3C, ANKRD53, C8orf74, PSME2, CD27, C2orf66, SIGLEC14,
LIPF, RNF26, GATA4, ANGPTL6, HSD17B13, LOC124906892, CTAG2, SIGLEC5, MED24, LOC102723971, ELL, GOLGA6C, SLC36A2, MAGEA12, HACE1, DNAH7, KCNIP1, NXPE1, BATF, SIVA1, TSC22D1, RGS13, SPACDR, NDP, VPS26C,
SMIM31, COX8C, WDR64, ADGRA1, HDC, MS4A5, S100Z, VAX2, C5AR2, EXOSC5, RHCG, ALKBH6, OR2T8, GPRC6A, LRTM3, BRAF, WAS, OR52N2, CLEC2B, DEGS2, FCHO1, SCARF2, TAF7L, PCDHGB5, KNDC1
